# COPS7B

Organism: Homo sapiens
Source: CM4AI KOLF21J CRISPRi Gene Perturbation Atlas, Harmonizome

Up-regulated genes (224):
ACSM4, ADAD2, ADH1A, AHSG, AIRIM, AKNAD1, ALB, ANAPC7, ANXA1, ARHGAP1, ARMCX6, ASB4, ATOH1, ATXN3, AZGP1, B3GALT2, BARX2, BDKRB1, BTN1A1, C19orf47, C1QTNF1, C2orf78, C8A, C9orf152, CARD6,
CATIP, CCDC116, CCDC154, CCDC185, CCDC34, CCDC9B, CD300LG, CD8B, CDH5, CDNF, CEACAM8, CER1, CFAP210, CFAP99, CHI3L2, CIITA, CIROZ, CLDN22, CLEC1A, CLEC20A, CPHXL, CSHL1, CST7, CXCL2, CYP26B1,
DBX2, DDX53, DEFA5, DERA, DLK2, DLL4, DMP1, DMRT2, DRD2, DXO, EDEM3, EPHB3, ETV3L, EXOC3L1, EYA4, FAM107A, FAM209A, FAM25A, FGF14, FGFBP2, FGL2, FSCN2, GABRA4, GASK1B, GATA4,
GDF6, GJA3, GLYATL1B, GP1BB, GPR21, GPR52, GRAPL, GRM6, GTF2H2C, GUCY1A1, HAL, HAND1, HBE1, HBG1, HELT, HIC1, HMCES, HRG, HSF4, IER3IP1, IGF2, IGFBP5, IKZF3, IL12A, KCNA7,
KCNV1, KHDC1L, KLHL30, KLHL33, KLRF2, KRABD1, KRT222, KRTAP5-11, LAPTM5, LBX2, LCP2, LGR5, LHX2, LMX1B, LRRN4CL, LRTM2, LTA, LY6S, LYLDT1, LYVE1, MAGED4, MAL, MEIKIN, MINDY4B, MMP10,
MRPS23, MS4A8, MYADML2, MYG1, MYH4, MYL9, MYO5A, NEUROD1, NHSL3, NOL11, NPFF, NPIPA3, NPIPB8, NPIPB9, NRN1, OASL, OR51L1, OR52H1, OR5V1, OR7C1, OR9H1, OSTN, OTP, OTUD6A, P2RX3,
PAGE2, PAK1, PATE1, PGAM4, PHF2, PLAAT2, PLXNB2, PNMA6F, PNPLA1, POLR1E, PRM1, PRSS22, PSKH2, PTGFR, PVR, RECK, RGS11, RHEX, RNASE9, RNF17, RNF212, RNF31, RP2, RWDD1, S100G,
SAMD13, SBSPON, SCGN, SCO1, SDF2L1, SLC10A5, SLC12A3, SLC22A25, SLC24A3, SLC25A26, SLC6A12, SLC6A4, SMIM22, SPACA3, SPATA25, SSTR1, TAF5L, TAL2, TAS2R1, TECTA, TEX12, TGM3, THBD, TLR8, TMEM191B,
TMEM235, TMEM255A, TNFRSF6B, TNKS, TREML1, TRHR, TRPM5, TTC22, TTLL2, TTLL8, TUBB2A, TUBB2B, UBQLNL, VAX1, VPREB3, WDFY2, WFDC10A, WFDC13, WFDC2, WNT7A, XKR3, ZNF235, ZNF551, ZNF841
